Organism: Homo sapiens
Source: Enrichr library LINCS L1000 Chem Pert
Set type: genes differentially expressed after treatment with a drug or compound
Resource: https://clue.io/

Up-regulated or higher (89):
- AASS (aminoadipate-semialdehyde synthase)
- ABCA4 (ATP binding cassette subfamily A member 4)
- ABCC3 (ATP binding cassette subfamily C member 3)
- ACVR1 (activin A receptor type 1)
- ADCY2 (adenylate cyclase 2)
- ADH5 (alcohol dehydrogenase 5 (class III), chi polypeptide)
- ALMS1 (ALMS1 centrosome and basal body associated protein)
- AMACR (alpha-methylacyl-CoA racemase)
- ANGEL2 (angel homolog 2)
- APC (APC regulator of Wnt signaling pathway)
- APC2 (APC regulator of Wnt signaling pathway 2)
- ARHGAP19 (Rho GTPase activating protein 19)
- ARHGAP35 (Rho GTPase activating protein 35)
- ASS1 (argininosuccinate synthase 1)
- ATG12 (autophagy related 12)
- ATP5F1D (ATP synthase F1 subunit delta)
- BATF (basic leucine zipper ATF-like transcription factor)
- BDKRB2 (bradykinin receptor B2)
- BRAP (BRCA1 associated protein)
- C19orf53 (chromosome 19 open reading frame 53)
- CACYBP (calcyclin binding protein)
- CALM1 (calmodulin 1)
- CBFA2T2 (CBFA2/RUNX1 partner transcriptional co-repressor 2)
- CBLL1 (Cbl proto-oncogene like 1)
- CD300A (CD300a molecule)
- CDC25B (cell division cycle 25B)
- CDC42EP1 (CDC42 effector protein 1)
- CDK16 (cyclin dependent kinase 16)
- CDK2 (cyclin dependent kinase 2)
- CEP170 (centrosomal protein 170)
- CEP57 (centrosomal protein 57)
- CEP76 (centrosomal protein 76)
- CHRDL1 (chordin like 1)
- CIZ1 (CDKN1A interacting zinc finger protein 1)
- CLTA (clathrin light chain A)
- CNPPD1 (cyclin Pas1/PHO80 domain containing 1)
- CPD (carboxypeptidase D)
- DCAF11 (DDB1 and CUL4 associated factor 11)
- DCK (deoxycytidine kinase)
- DFFB (DNA fragmentation factor subunit beta)
- DNAJC9 (DnaJ heat shock protein family (Hsp40) member C9)
- DPP3 (dipeptidyl peptidase 3)
- DSG2 (desmoglein 2)
- EDDM3B (epididymal protein 3B)
- EP400 (E1A binding protein p400)
- EPS8L2 (EPS8 signaling adaptor L2)
- ERAL1 (Era like 12S mitochondrial rRNA chaperone 1)
- ERAP1 (endoplasmic reticulum aminopeptidase 1)
- FAIM (Fas apoptotic inhibitory molecule)
- FAM135A (family with sequence similarity 135 member A)
- FBXL6 (F-box and leucine rich repeat protein 6)
- FLJ42627 (uncharacterized LOC645644)
- FOXG1 (forkhead box G1)
- GADD45B (growth arrest and DNA damage inducible beta)
- GHR (growth hormone receptor)
- GINS3 (GINS complex subunit 3)
- GNB5 (G protein subunit beta 5)
- GP6 (glycoprotein VI platelet)
- GRN (granulin precursor)
- GTPBP1 (GTP binding protein 1)
- GUCY1B1 (guanylate cyclase 1 soluble subunit beta 1)
- HDC (histidine decarboxylase)
- IFT122 (intraflagellar transport 122)
- ITGA5 (integrin subunit alpha 5)
- ITGA8 (integrin subunit alpha 8)
- ITGBL1 (integrin subunit beta like 1)
- KIR2DS5 (killer cell immunoglobulin like receptor, two Ig domains and short cytoplasmic tail 5)
- MEST (mesoderm specific transcript)
- NAXD (NAD(P)HX dehydratase)
- NKAPD1 (NKAP domain containing 1)
- NOTCH1 (notch receptor 1)
- PAX4 (paired box 4)
- PDLIM1 (PDZ and LIM domain 1)
- PLCE1 (phospholipase C epsilon 1)
- PLP1 (proteolipid protein 1)
- PROS1 (protein S)
- RAB11B (RAB11B, member RAS oncogene family)
- RADX (RPA1 related single stranded DNA binding protein, X-linked)
- SIRT3 (sirtuin 3)
- SPAG7 (sperm associated antigen 7)
- SPP1 (secreted phosphoprotein 1)
- TANK (TRAF family member associated NFKB activator)
- TCP11L1 (t-complex 11 like 1)
- TIMCC (TIM double twin CX3C motif chaperone)
- TLCD3A (TLC domain containing 3A)
- XPNPEP2 (X-prolyl aminopeptidase 2)
- ZC3H7B (zinc finger CCCH-type containing 7B)
- ZNF821 (zinc finger protein 821)
- ZNF83 (zinc finger protein 83)

Down-regulated or lower (21):
- P4HA2 (prolyl 4-hydroxylase subunit alpha 2)
- NR0B1 (nuclear receptor subfamily 0 group B member 1)
- FKBP4 (FKBP prolyl isomerase 4)
- CGGBP1 (CGG triplet repeat binding protein 1)
- ETF1 (eukaryotic translation termination factor 1)
- TBC1D31 (TBC1 domain family member 31)
- ATP2B2 (ATPase plasma membrane Ca2+ transporting 2)
- AKAP13 (A-kinase anchoring protein 13)
- AKT1 (AKT serine/threonine kinase 1)
- BAD (BCL2 associated agonist of cell death)
- LPGAT1 (lysophosphatidylglycerol acyltransferase 1)
- TRPM3 (transient receptor potential cation channel subfamily M member 3)
- EIF2B3 (eukaryotic translation initiation factor 2B subunit gamma)
- IL16 (interleukin 16)
- IL1R1 (interleukin 1 receptor type 1)
- CTRB2 (chymotrypsinogen B2)
- WDR26 (WD repeat domain 26)
- PPP1R13L (protein phosphatase 1 regulatory subunit 13 like)
- NRTN (neurturin)
- DSN1 (DSN1 component of MIS12 kinetochore complex)
- ADRA1A (adrenoceptor alpha 1A)

Gene list: CPC011 VCAP 24H-nitazoxanide-10.0
